# LJP006 SKBR3 3H-alvocidib-3.33

Organism: Homo sapiens
Source: Enrichr library LINCS L1000 Chem Pert
Set type: genes differentially expressed after treatment with a drug or compound
Resource: https://clue.io/

Up-regulated or higher (45):
AKR1C3, AQP9, ATP2B1, BCL11A, CAV1, CAV2, CCT2, CD52, CFB, CLEC11A, COTL1, CP, ERAP1, F8, FBN2, FOLR1, GPRC5B, H1-2, HDAC6, HOXB2, HSPD1, IDO1, IFITM1, IFITM2, IFITM3,
IGF2BP2, LOC100505650, LOXL2, MME, MXRA5, NEAT1, NPDC1, NYNRIN, PRAME, PRKACB, PTPRC, RAMP1, RETREG1, SELENOP, SF3B1, SORD, SULT1C2, WFDC2, WIF1, ZNF91

Down-regulated or lower (61):
- ADO (2-aminoethanethiol dioxygenase)
- ARF6 (ARF GTPase 6)
- ARID4B (AT-rich interaction domain 4B)
- AURKA (aurora kinase A)
- AUTS2 (activator of transcription and developmental regulator AUTS2)
- CALML5 (calmodulin like 5)
- CCNF (cyclin F)
- CDC25A (cell division cycle 25A)
- CDC25B (cell division cycle 25B)
- CDCA4 (cell division cycle associated 4)
- CDKN1B (cyclin dependent kinase inhibitor 1B)
- CEBPB (CCAAT enhancer binding protein beta)
- CHIC2 (cysteine rich hydrophobic domain 2)
- COL14A1 (collagen type XIV alpha 1 chain)
- CRCT1 (cysteine rich C-terminal 1)
- CXCL12 (C-X-C motif chemokine ligand 12)
- CXCL14 (C-X-C motif chemokine ligand 14)
- DNAJB1 (DnaJ heat shock protein family (Hsp40) member B1)
- GADD45B (growth arrest and DNA damage inducible beta)
- GATA2 (GATA binding protein 2)
- GATA3 (GATA binding protein 3)
- GEM (GTP binding protein overexpressed in skeletal muscle)
- HES1 (hes family bHLH transcription factor 1)
- HSPB8 (heat shock protein family B (small) member 8)
- ID4 (inhibitor of DNA binding 4)
- IER5 (immediate early response 5)
- INHBB (inhibin subunit beta B)
- JMJD6 (jumonji domain containing 6, arginine demethylase and lysine hydroxylase)
- KLK11 (kallikrein related peptidase 11)
- KLK5 (kallikrein related peptidase 5)
- KRT14 (keratin 14)
- KRT15 (keratin 15)
- KRT17 (keratin 17)
- KRT23 (keratin 23)
- KRT6B (keratin 6B)
- MAT2A (methionine adenosyltransferase 2A)
- MCL1 (MCL1 apoptosis regulator, BCL2 family member)
- MSMO1 (methylsterol monooxygenase 1)
- MYC (MYC proto-oncogene, bHLH transcription factor)
- NET1 (neuroepithelial cell transforming 1)
- NFKBIA (NFKB inhibitor alpha)
- NRIP1 (nuclear receptor interacting protein 1)
- NUP62 (nucleoporin 62)
- NXT1 (nuclear transport factor 2 like export factor 1)
- OPN3 (opsin 3)
- PRNP (prion protein (Kanno blood group))
- RNF139 (ring finger protein 139)
- SCEL (sciellin)
- SLC30A1 (solute carrier family 30 member 1)
- SMAD7 (SMAD family member 7)
- SPRR1A (small proline rich protein 1A)
- SQLE (squalene epoxidase)
- TBP (TATA-box binding protein)
- TFAP2C (transcription factor AP-2 gamma)
- TIMM9 (translocase of inner mitochondrial membrane 9)
- TIPARP (TCDD inducible poly(ADP-ribose) polymerase)
- TUFT1 (tuftelin 1)
- USP1 (ubiquitin specific peptidase 1)
- VCAN (versican)
- WIPF2 (WAS/WASL interacting protein family member 2)
- ZMIZ1 (zinc finger MIZ-type containing 1)
